Organism: Homo sapiens
Source: Enrichr library Old CMAP
Set type: genes differentially expressed after treatment with a drug or compound
Resource: http://www.broadinstitute.org/cmap/

Up-regulated or higher (100):
- APOC1 (apolipoprotein C1)
- ATG10 (autophagy related 10)
- BAZ1B (bromodomain adjacent to zinc finger domain 1B)
- BTBD8 (BTB domain containing 8)
- CACNA1A (calcium voltage-gated channel subunit alpha1 A)
- CACNG4 (calcium voltage-gated channel auxiliary subunit gamma 4)
- CAMKMT (calmodulin-lysine N-methyltransferase)
- CCDC181 (coiled-coil domain containing 181)
- CEP68 (centrosomal protein 68)
- CPT1A (carnitine palmitoyltransferase 1A)
- CPTP (ceramide-1-phosphate transfer protein)
- CPVL (carboxypeptidase vitellogenic like)
- CXCL10 (C-X-C motif chemokine ligand 10)
- CYP3A5 (cytochrome P450 family 3 subfamily A member 5)
- DBT (dihydrolipoamide branched chain transacylase E2)
- EEF1A2 (eukaryotic translation elongation factor 1 alpha 2)
- EIF4EBP2 (eukaryotic translation initiation factor 4E binding protein 2)
- ELL2 (elongation factor for RNA polymerase II 2)
- EMILIN2 (elastin microfibril interfacer 2)
- ENPP1 (ectonucleotide pyrophosphatase/phosphodiesterase 1)
- EPS8L1 (EPS8 signaling adaptor L1)
- F5 (coagulation factor V)
- FCHO1 (FCH and mu domain containing endocytic adaptor 1)
- FHL3 (four and a half LIM domains 3)
- GALNT10 (polypeptide N-acetylgalactosaminyltransferase 10)
- GAMT (guanidinoacetate N-methyltransferase)
- GAS2L1 (growth arrest specific 2 like 1)
- GK3 (glycerol kinase 3)
- GLIPR1 (GLI pathogenesis related 1)
- GLP1R (glucagon like peptide 1 receptor)
- GM2A (ganglioside GM2 activator)
- GNA11 (G protein subunit alpha 11)
- GPR3 (G protein-coupled receptor 3)
- GSDME (gasdermin E)
- GTF2IRD1 (GTF2I repeat domain containing 1)
- H2AC13 (H2A clustered histone 13)
- ICAM1 (intercellular adhesion molecule 1)
- IDS (iduronate 2-sulfatase)
- IFIT2 (interferon induced protein with tetratricopeptide repeats 2)
- IGFLR1 (IGF like family receptor 1)
- INO80D (INO80 complex subunit D)
- INPP5K (inositol polyphosphate-5-phosphatase K)
- IQSEC2 (IQ motif and Sec7 domain ArfGEF 2)
- KLHL24 (kelch like family member 24)
- LHPP (phospholysine phosphohistidine inorganic pyrophosphate phosphatase)
- LOC171220
- LOC92249
- MAK (male germ cell associated kinase)
- MAPK8IP3 (mitogen-activated protein kinase 8 interacting protein 3)
- MPZL1 (myelin protein zero like 1)
- MTMR12 (myotubularin related protein 12)
- MX1 (MX dynamin like GTPase 1)
- MXD4 (MAX dimerization protein 4)
- MYBBP1A (MYB binding protein 1a)
- MYOF (myoferlin)
- NKX3-2 (NK3 homeobox 2)
- NMT2 (N-myristoyltransferase 2)
- NPDC1 (neural proliferation, differentiation and control 1)
- NR4A1 (nuclear receptor subfamily 4 group A member 1)
- OTULINL (OTU deubiquitinase with linear linkage specificity like)
- P2RX7 (purinergic receptor P2X 7)
- PBXIP1 (PBX homeobox interacting protein 1)
- PCM1 (pericentriolar material 1)
- PDCD4 (programmed cell death 4)
- PGP (phosphoglycolate phosphatase)
- PLCB1 (phospholipase C beta 1)
- PLEKHM1 (pleckstrin homology and RUN domain containing M1)
- PLK4 (polo like kinase 4)
- PMFBP1 (polyamine modulated factor 1 binding protein 1)
- PRKACA (protein kinase cAMP-activated catalytic subunit alpha)
- PRKAR2A (protein kinase cAMP-dependent type II regulatory subunit alpha)
- RALGAPB (Ral GTPase activating protein non-catalytic subunit beta)
- RASGRP2 (RAS guanyl releasing protein 2)
- RGS10 (regulator of G protein signaling 10)
- RIN3 (Ras and Rab interactor 3)
- SLC12A4 (solute carrier family 12 member 4)
- SLC16A3 (solute carrier family 16 member 3)
- SLC29A3 (solute carrier family 29 member 3)
- SLC2A8 (solute carrier family 2 member 8)
- SLC39A9 (solute carrier family 39 member 9)
- SNAPC5 (small nuclear RNA activating complex polypeptide 5)
- SNX15 (sorting nexin 15)
- SSH3 (slingshot protein phosphatase 3)
- SULT1A2 (sulfotransferase family 1A member 2)
- TAX1BP3 (Tax1 binding protein 3)
- TEP1 (telomerase associated protein 1)
- TEX261 (testis expressed 261)
- THBS1 (thrombospondin 1)
- TMT1A (thiol methyltransferase 1A)
- TNFRSF13B (TNF receptor superfamily member 13B)
- TONSL (tonsoku like, DNA repair protein)
- TRAPPC13 (trafficking protein particle complex subunit 13)
- TRIP11 (thyroid hormone receptor interactor 11)
- TTC12 (tetratricopeptide repeat domain 12)
- TULP3 (TUB like protein 3)
- UAP1L1 (UDP-N-acetylglucosamine pyrophosphorylase 1 like 1)
- UTP14A (UTP14A small subunit processome component)
- VCPKMT (valosin containing protein lysine methyltransferase)
- ZNF277 (zinc finger protein 277)
- ZSCAN18 (zinc finger and SCAN domain containing 18)

Down-regulated or lower (100):
- TKFC (triokinase and FMN cyclase)
- KBTBD4 (kelch repeat and BTB domain containing 4)
- SLC4A2 (solute carrier family 4 member 2)
- ATG16L1 (autophagy related 16 like 1)
- TSSC4 (tumor suppressing subtransferable candidate 4)
- STEEP1 (STING1 ER exit protein 1)
- EEF2KMT (eukaryotic elongation factor 2 lysine methyltransferase)
- RPA4 (replication protein A4)
- TMBIM1 (transmembrane BAX inhibitor motif containing 1)
- SPAG1 (sperm associated antigen 1)
- MRTFB (myocardin related transcription factor B)
- TMA16 (translation machinery associated 16 homolog)
- CYSLTR1 (cysteinyl leukotriene receptor 1)
- TRABD (TraB domain containing)
- SIL1 (SIL1 nucleotide exchange factor)
- RTL10 (retrotransposon Gag like 10)
- FBRS (fibrosin)
- ABHD17B (abhydrolase domain containing 17B, depalmitoylase)
- CA5BP1 (carbonic anhydrase 5B pseudogene 1)
- CCDC186 (coiled-coil domain containing 186)
- POLE (DNA polymerase epsilon, catalytic subunit)
- ACTR3B (actin related protein 3B)
- RFPL1S (RFPL1 antisense RNA 1)
- SLC17A9 (solute carrier family 17 member 9)
- RANGAP1 (Ran GTPase activating protein 1)
- LOC80054
- DZANK1 (double zinc ribbon and ankyrin repeat domains 1)
- MAPKBP1 (mitogen-activated protein kinase binding protein 1)
- ZNF506 (zinc finger protein 506)
- PARPBP (PARP1 binding protein)
- TTC4 (tetratricopeptide repeat domain 4)
- RHBDF1 (rhomboid 5 homolog 1)
- TSPYL2 (TSPY like 2)
- SLC25A22 (solute carrier family 25 member 22)
- CCZ1B (CCZ1B vacuolar protein trafficking and biogenesis associated)
- CISH (cytokine inducible SH2 containing protein)
- SLC25A32 (solute carrier family 25 member 32)
- PSAT1 (phosphoserine aminotransferase 1)
- VSIG4 (V-set and immunoglobulin domain containing 4)
- SFT2D2 (SFT2 domain containing 2)
- KCTD2 (potassium channel tetramerization domain containing 2)
- FIP1L1 (factor interacting with PAPOLA and CPSF1)
- CRELD2 (CRELD disulfide isomerase 2)
- IMPDH1 (inosine monophosphate dehydrogenase 1)
- IL4R (interleukin 4 receptor)
- RAB5B (RAB5B, member RAS oncogene family)
- DBF4B (DBF4B-CDC7 kinase regulatory subunit)
- ECM1 (extracellular matrix protein 1)
- SCRN3 (secernin 3)
- CCDC88C (coiled-coil and HOOK domain protein 88C)
- TGFBRAP1 (transforming growth factor beta receptor associated protein 1)
- RPL23AP7 (ribosomal protein L23a pseudogene 7)
- PIEZO1 (piezo type mechanosensitive ion channel component 1 (Er blood group))
- SLC20A2 (solute carrier family 20 member 2)
- MICALL2 (MICAL like 2)
- PRAF2 (PRA1 domain family member 2)
- RPP38 (ribonuclease P/MRP subunit p38)
- CD1D (CD1d molecule)
- STK25 (serine/threonine kinase 25)
- PMM2 (phosphomannomutase 2)
- HSPH1 (heat shock protein family H (Hsp110) member 1)
- ARG1 (arginase 1)
- GMEB1 (glucocorticoid modulatory element binding protein 1)
- MACIR (macrophage immunometabolism regulator)
- CAPN15 (calpain 15)
- NCS1 (neuronal calcium sensor 1)
- HSPA8 (heat shock protein family A (Hsp70) member 8)
- CLEC4E (C-type lectin domain family 4 member E)
- MBTPS2 (membrane bound transcription factor peptidase, site 2)
- CBS (cystathionine beta-synthase)
- GTF2F2 (general transcription factor IIF subunit 2)
- ERN2 (endoplasmic reticulum to nucleus signaling 2)
- BBS10 (Bardet-Biedl syndrome 10)
- DHX57 (DExH-box helicase 57)
- DNAJB1 (DnaJ heat shock protein family (Hsp40) member B1)
- STAM (signal transducing adaptor molecule)
- BAHD1 (bromo adjacent homology domain containing 1)
- ISOC1 (isochorismatase domain containing 1)
- FAM53B (family with sequence similarity 53 member B)
- DPH2 (diphthamide biosynthesis 2)
- RPUSD2 (RNA pseudouridine synthase domain containing 2)
- CIAO3 (cytosolic iron-sulfur assembly component 3)
- SIPA1 (signal-induced proliferation-associated 1)
- USP5 (ubiquitin specific peptidase 5)
- SPATA2L (spermatogenesis associated 2 like)
- TULP4 (TUB like protein 4)
- SDF2L1 (stromal cell derived factor 2 like 1)
- ST3GAL1 (ST3 beta-galactoside alpha-2,3-sialyltransferase 1)
- NUBPL (NUBP iron-sulfur cluster assembly factor, mitochondrial)
- ADAM23 (ADAM metallopeptidase domain 23)
- SND1-IT1 (SND1 intronic transcript 1)
- TRIM68 (tripartite motif containing 68)
- URM1 (ubiquitin related modifier 1)
- CHAC1 (ChaC glutathione specific gamma-glutamylcyclotransferase 1)
- STK16 (serine/threonine kinase 16)
- CD320 (CD320 molecule)
- RFXAP (regulatory factor X associated protein)
- FTSJ3 (FtsJ RNA 2'-O-methyltransferase 3)
- CBX4 (chromobox 4)
- PFKM (phosphofructokinase, muscle)

Gene list: wortmannin-1184
